# propofol-3048

Organism: Homo sapiens
Source: Harmonizome dataset CMAP Signatures of Differentially Expressed Genes for Small Molecules
Set type: small molecule perturbation
Association: gene-small molecule associations by differential expression of gene following small molecule perturbation
Measurement: gene expression by microarray

Increased expression (99):
- ABCC8 (ATP binding cassette subfamily C member 8)
- NRP1 (neuropilin 1)
- PLP1 (proteolipid protein 1)
- CNTFR (ciliary neurotrophic factor receptor)
- MYO7B (myosin VIIB)
- GJA9 (gap junction protein alpha 9)
- PRY (PTPN13 like Y-linked)
- MARCKS (myristoylated alanine rich protein kinase C substrate)
- GRIK5 (glutamate ionotropic receptor kainate type subunit 5)
- CADM3 (cell adhesion molecule 3)
- NPHS2 (NPHS2 stomatin family member, podocin)
- ITPR2 (inositol 1,4,5-trisphosphate receptor type 2)
- GPATCH4 (G-patch domain containing 4 (gene/pseudogene))
- KLHL23 (kelch like family member 23)
- KRTAP2-4 (keratin associated protein 2-4)
- SLC39A9 (solute carrier family 39 member 9)
- TFAP2A (transcription factor AP-2 alpha)
- KIR2DL3 (killer cell immunoglobulin like receptor, two Ig domains and long cytoplasmic tail 3)
- RHAG (Rh associated glycoprotein)
- PPIL2 (peptidylprolyl isomerase like 2)
- MPPED2 (metallophosphoesterase domain containing 2)
- TPMT (thiopurine S-methyltransferase)
- COL10A1 (collagen type X alpha 1 chain)
- RRBP1 (ribosome binding protein 1)
- NOX1 (NADPH oxidase 1)
- UNC119 (unc-119 lipid binding chaperone)
- CEACAM5 (CEA cell adhesion molecule 5)
- P2RX6 (purinergic receptor P2X 6)
- HTR4 (5-hydroxytryptamine receptor 4)
- APOE (apolipoprotein E)
- MAST4 (microtubule associated serine/threonine kinase family member 4)
- ARHGAP35 (Rho GTPase activating protein 35)
- TRPC7 (transient receptor potential cation channel subfamily C member 7)
- DLX2 (distal-less homeobox 2)
- TRPC2 (transient receptor potential cation channel subfamily C member 2 (pseudogene))
- NKX2-1 (NK2 homeobox 1)
- ACHE (acetylcholinesterase (Yt blood group))
- HOXB7 (homeobox B7)
- TSKU (tsukushi, small leucine rich proteoglycan)
- LHX2 (LIM homeobox 2)
- CCDC92 (coiled-coil domain containing 92)
- PREX2 (phosphatidylinositol-3,4,5-trisphosphate dependent Rac exchange factor 2)
- CD22 (CD22 molecule)
- MRPS12 (mitochondrial ribosomal protein S12)
- GSTT4 (glutathione S-transferase theta 4)
- AMACR (alpha-methylacyl-CoA racemase)
- IFI44 (interferon induced protein 44)
- SCIN (scinderin)
- PAK4 (p21 (RAC1) activated kinase 4)
- HYAL1 (hyaluronidase 1)
- PRKCA (protein kinase C alpha)
- SIRPB1 (signal regulatory protein beta 1)
- ZNF695 (zinc finger protein 695)
- TNFSF15 (TNF superfamily member 15)
- PMCHL1 (pro-melanin concentrating hormone like 1 (pseudogene))
- COLQ (collagen like tail subunit of asymmetric acetylcholinesterase)
- KCNK1 (potassium two pore domain channel subfamily K member 1)
- OR10H1 (olfactory receptor family 10 subfamily H member 1)
- PCDHGC3 (protocadherin gamma subfamily C, 3)
- CARD10 (caspase recruitment domain family member 10)
- IL36RN (interleukin 36 receptor antagonist)
- MET (MET proto-oncogene, receptor tyrosine kinase)
- ARAP1 (ArfGAP with RhoGAP domain, ankyrin repeat and PH domain 1)
- TSHR (thyroid stimulating hormone receptor)
- CDH10 (cadherin 10)
- USP29 (ubiquitin specific peptidase 29)
- SIM2 (SIM bHLH transcription factor 2)
- KRT6B (keratin 6B)
- KCTD17 (potassium channel tetramerization domain containing 17)
- SARM1 (sterile alpha and TIR motif containing 1)
- TMCC1 (transmembrane and coiled-coil domain family 1)
- KRTAP1-3 (keratin associated protein 1-3)
- PHAF1 (phagophore assembly factor 1)
- TCEAL2 (transcription elongation factor A like 2)
- PKP1 (plakophilin 1)
- RGS12 (regulator of G protein signaling 12)
- MVD (mevalonate diphosphate decarboxylase)
- LAD1 (ladinin 1)
- CLPS (colipase)
- SLC17A7 (solute carrier family 17 member 7)
- ITGA9 (integrin subunit alpha 9)
- HLA-F (major histocompatibility complex, class I, F)
- PMEPA1 (prostate transmembrane protein, androgen induced 1)
- TMC7 (transmembrane channel like 7)
- RGS20 (regulator of G protein signaling 20)
- IL6ST (interleukin 6 cytokine family signal transducer)
- EPS8L1 (EPS8 signaling adaptor L1)
- ANK2 (ankyrin 2)
- PDE4DIP (phosphodiesterase 4D interacting protein)
- PEG10 (paternally expressed 10)
- SPOCK3 (SPARC (osteonectin), cwcv and kazal like domains proteoglycan 3)
- PAX7 (paired box 7)
- RDH8 (retinol dehydrogenase 8)
- TAS2R4 (taste 2 receptor member 4)
- DNASE2 (deoxyribonuclease 2, lysosomal)
- ADRB1 (adrenoceptor beta 1)
- GABRP (gamma-aminobutyric acid type A receptor subunit pi)
- SH3BP1 (SH3 domain binding protein 1)
- EDN3 (endothelin 3)

Decreased expression (97):
RAB17, IL12RB1, KLHL28, NOL10, TMEM242, OR7E47P, SHPK, DDX31, RPS6KA6, RAB33A, PRSS12, HCAR3, ZNF821, ABHD18, LIN7A, CCL20, PRB3, GALNT6, AOPEP, THBS4, APOBEC2, IGF2BP2, CHML, FKBPL, TSC22D4,
ZNF354A, HROB, TANC2, BBC3, ZNHIT2, LY6D, GRIP2, FER, SLC25A23, CBLIF, GNRH1, ARMCX4, BTBD8, H1-5, TONSL, MRNIP, CD300C, CBR3, SLC16A4, SH2D3C, CA5BP1, TLR1, SLC16A2, IL12B, LSM14B,
H3C8, IGFBP2, REM1, PER3, ZCWPW1, USP27X, GSTA4, CHRNB1, MUC2, HRH1, ZNF225, DPY19L1P1, SH3BGR, LOXL3, MAGEH1, SLC16A6, SERPINI2, EMILIN2, ZNF428, ADGRE3, CDR2L, NEK11, GCNT2, MAPKBP1, CCDC198,
GCH1, IFT140, TNS2, KPTN, RPL23AP53, SETD1A, AXIN1, MANSC1, BHLHE41, RAB3D, RHOB, C1orf159, NNAT, PLCB3, ZBTB25, C1orf35, MINDY1, TMBIM1, GTF3C5, IFNA14, IDI2-AS1, SERINC5
